# LJP007 A549 24H-XMD-885-10

Organism: Homo sapiens
Source: Enrichr library LINCS L1000 Chem Pert
Set type: genes differentially expressed after treatment with a drug or compound
Resource: https://clue.io/

Up-regulated or higher (19):
ACSL1, CDC25B, CYP1B1, CYP51A1, DHCR7, FDFT1, GADD45B, H1-2, H2AC25, H2AC8, H2BC12, H3C10, INSIG1, KLK5, LAPTM4B, NMU, NPC2, SFRP4, TACSTD2

Down-regulated or lower (35):
PDE4B NEFL ETS2 SNAP25 GRIA2 POLE2 RFTN1 EDN1 TPM1 RAP1GAP CCL8 CYB561 DKK1 RGS2 COL4A2 SORBS2 CXCL5 MGLL ARL4C PTGS2 PLIN2 VAV3 VCAM1 MAT2A IGFBP3
PXMP2 PRKCH SRSF1 WIF1 PLAAT4 TRIM2 NDRG2 CCL2 TCF4 SLC4A4
